Organism: Homo sapiens
Source: Enrichr library RummaGEO DrugPerturbations 2025
Set type: genes differentially expressed after treatment with a drug or compound
Resource: https://rummageo.com/

Up-regulated or higher (1630):
AASDHPPT, ABCA1, ABCD3, ABCE1, ABCF1, ABHD18, ACADSB, ACAP3, ACIN1, ACP3, ACTR2, ACTR3C, ACTRT3, ADAM2, ADAM9, ADAT1, ADI1, ADM, ADSS2, AFF1, AGA, AGBL3, AGL, AGPAT3, AGR2,
AHSA1, AIDA, AIMP1, AK1, AK8, AK9, AKIRIN1, ALG1, ALG11, ALG14, ALG5, ALG6, ALG8, ALKBH8, AMMECR1, AMOTL1, ANAPC1, ANAPC4, ANAPC7, ANKEF1, ANKRD28, ANKRD44, ANLN, AP1G1, AP1S3,
AP3M1, AP4B1, API5, AQR, ARF4, ARGLU1, ARHGAP10, ARHGAP11A, ARHGAP29, ARHGAP32, ARHGAP42, ARHGEF38, ARHGEF39, ARID1B, ARID2, ARID4B, ARMCX5-GPRASP2, ARRDC4, ARSD, ARTN, ARV1, ASCC3, ASDURF, ASF1A, ASF1B,
ATAD2, ATAD2B, ATAD3B, ATAD5, ATG10, ATG3, ATOSA, ATP1B1, ATP1B3, ATP2B1, ATP5IF1, ATP5PB, ATP5PF, ATP6V0A2, ATP6V1A, ATP6V1B2, ATP6V1C1, ATP6V1D, ATP9B, ATPAF1, AUNIP, AUP1, AURKB, B3GALT9, BABAM2,
BAG1, BAG5, BANK1, BBS10, BCAS2, BCKDHB, BCLAF1, BICD1, BIRC5, BLM, BLOC1S6, BLZF1, BMPR1B, BMX, BORCS7, BPTF, BRCA1, BRCA2, BRCC3, BRI3BP, BRIP1, BRIX1, BRMS1L, BROX, BUB1,
BUB1B, BZW1, C11orf58, C13orf46, C1GALT1, C1GALT1C1, C1orf116, C21orf91, C2orf76, C3orf62, C4orf46, C5orf15, C9orf152, CAB39L, CACYBP, CALD1, CALM1, CALM2, CAMK2N1, CAND1, CAPRIN1, CAPZA1, CARS2, CASP2, CASP8AP2,
CBX3, CBX5, CCAR1, CCDC125, CCDC137, CCDC138, CCDC149, CCDC18, CCDC66, CCDC83, CCDC86, CCN3, CCNA2, CCNB1, CCNC, CCNE2, CCT2, CCT3, CCT5, CCT6A, CCT8, CD274, CD2AP, CD46, CDC16,
CDC25A, CDC25C, CDC27, CDC40, CDC42, CDC42SE2, CDC45, CDC5L, CDC6, CDC7, CDCA2, CDCA3, CDCA5, CDCA7, CDCA8, CDH26, CDK11A, CDK2, CDK2AP1, CDK5RAP2, CDK8, CDKAL1, CDKN3, CENATAC, CENPC,
CENPE, CENPI, CENPK, CENPL, CENPO, CENPQ, CENPU, CENPW, CEP135, CEP295, CEP55, CEP78, CERT1, CFAP263, CFAP44, CFAP70, CHAC2, CHAF1A, CHAF1B, CHAMP1, CHD1L, CHD3, CHEK1, CHMP2B, CHORDC1,
CHST10, CIP2A, CISD2, CITED2, CKAP2, CKAP2L, CLCC1, CLDN8, CLN6, CLSPN, CLTC, CMTR2, CNOT10, CNOT2, CNOT9, CNTLN, CNTNAP2, COA7, COBLL1, COG3, COG4, COLQ, COMMD8, COPS3, COPS4,
COPS5, COPS6, COQ3, COQ7, COX20, CPLANE1, CPNE3, CPSF3, CPSF6, CPT1B, CPT2, CREB3L4, CREB5, CRISPLD2, CRLS1, CRNKL1, CROT, CRYBG3, CRYZL1, CSE1L, CSMD1, CSPG5, CSRP1, CSTF2, CSTF3,
CTCF, CTNNAL1, CTNNB1, CTPS1, CUL2, CUL3, CWC15, CWC25, CYCS, CYP4V2, CYTH2, DBI, DCAF13, DCAF16, DCAF6, DCBLD1, DCBLD2, DCLRE1B, DCPH1, DCUN1D5, DDAH1, DDC, DDIAS, DDX1, DDX18,
DDX20, DDX23, DDX27, DDX39A, DDX39B, DDX3X, DDX3Y, DDX43, DDX46, DDX5, DDX52, DDX55, DDX56, DEK, DENND1A, DENND1B, DENR, DEPDC1, DGCR8, DGKB, DGKH, DHFR, DHFR2, DHX15, DHX29,
DHX57, DHX9, DIAPH3, DICER1, DIMT1, DIS3, DIS3L, DKC1, DLAT, DLGAP5, DNA2, DNAAF2, DNAH5, DNAH8, DNAJA1, DNAJC11, DNAJC13, DNAJC15, DNAJC2, DNAJC5, DNAJC7, DNAJC9, DNASE2B, DNMBP, DNMT1,
DNTTIP2, DOCK7, DONSON, DOP1A, DPH2, DRC9, DROSHA, DSC3, DSCC1, DSE, DSEL, DSN1, DSTN, DTD2, DTL, DTNA, DTYMK, DUSP3, DYNC1LI1, DYNC1LI2, DYNLL1, DYNLL2, DYNLT1, E2F1, E2F2,
E2F7, E2F8, EBNA1BP2, ECD, ECHDC1, EED, EFCAB11, EFHC2, EFNB2, EIF1AX, EIF1AY, EIF2AK2, EIF2B5, EIF2S1, EIF3B, EIF3J, EIF4E, EIF4E2, EIF4G2, EIF5AL1, EIF5B, ELAPOR1, ELOA, ELOF1, ELOVL6,
EME1, EME2, EML4, EML5, ENO1, ENOPH1, ENOX2, ENPP5, ENSA, ENTPD7, ENY2, EPC1, EPC2, EPCAM, EPHA10, EPHA7, EPM2AIP1, EPS8, ERCC6L, ERH, ERI2, ERMARD, ESCO2, ESF1, ETF1,
ETFRF1, ETV1, EWSR1, EXO1, EXO5, EXOC1, EXOC6, EXOSC10, EXOSC2, EXOSC6, EXOSC8, EXOSC9, EYA3, FA2H, FAABTP, FADS2, FAIM, FAM111A, FAM111B, FAM114A2, FAM13B, FAM162A, FAM177B, FAM217B, FAM76B,
FANCA, FANCB, FANCD2, FANCI, FANCL, FANCM, FARSB, FASTKD1, FASTKD2, FASTKD5, FBXL3, FBXO5, FDPS, FDX1, FEM1C, FEN1, FERRY3, FIGNL1, FIRRM, FKBP3, FLVCR1, FMNL3, FNBP1L, FOCAD, FOLH1,
FOSL2, FPGT, FSAF1, FSD1L, FTSJ3, FUBP1, FUS, FZD9, G3BP1, GABRB3, GALNT1, GALNT3, GAR1, GART, GASK1B, GBE1, GCC2, GCG, GDI2, GEMIN5, GEN1, GFM1, GFM2, GGPS1, GIGYF1,
GIN1, GINS1, GINS2, GINS3, GINS4, GLMN, GLO1, GLOD4, GLRX2, GLRX3, GLYATL1, GLYR1, GMNN, GNAI3, GNL2, GNL3L, GNPDA2, GOLGA1, GOLGA8A, GON7, GORAB, GPATCH1, GPATCH11, GPATCH4, GPR63,
GPRIN1, GRAMD1C, GRIK1, GRIK5, GRSF1, GSPT1, GSTCD, GTF2B, GTF2F2, GTF2H1, GTF2H2C, GTF2H5, GTF2I, GTF2IRD2B, GTF3C6, GTPBP10, GTPBP4, GTSE1, GUCY1A1, GUF1, GULP1, H2AX, H2AZ1, H2AZ2, HACD3,
HARS1, HAT1, HDAC2, HDDC2, HDGF, HEATR3, HECTD2, HELLS, HEMK2, HGD, HGSNAT, HIF1A, HIRIP3, HMGB1, HMGB3, HMGCS1, HMGN1, HMGN2, HMGN3, HMMR, HNF1B, HNRNPA2B1, HNRNPA3, HNRNPAB, HNRNPD,
HNRNPDL, HNRNPH1, HNRNPH2, HNRNPH3, HNRNPK, HNRNPM, HNRNPR, HNRNPU, HP1BP3, HSD17B12, HSD17B4, HSP90AA1, HSPA14, HSPA4, HSPA8, HSPE1, HSPH1, HTATIP2, ICMT, IDI1, IFNAR1, IFT25, IFT54, IFT74, IFT81,
IFT88, IFTAP, IGF2R, ILF2, ILF3, ING3, INO80C, INTS2, INTS3, INTS6, INTS7, INTS8, IPO11, IPO4, IQCC, IQGAP3, IRAK1, ITGB1BP1, ITM2B, ITSN1, JAG1, JAK2, JPT1, JPT2, KANSL1,
KAT14, KBTBD6, KBTBD8, KCNH8, KCNN2, KCTD15, KCTD3, KDELR2, KDM1A, KDM5D, KHDRBS3, KIAA0586, KIAA1586, KIDINS220, KIF11, KIF15, KIF1B, KIF20B, KIF22, KIF23, KIF24, KIF4A, KIFAP3, KIFBP, KITLG,
KLHL1, KLHL20, KLHL23, KNL1, KNTC1, KPNA2, KPNA3, KPNB1, KRCC1, KRR1, KRTAP11-1, KYAT3, LANCL2, LAP3, LARP7, LCA5L, LCMT2, LDHA, LDLR, LETM1, LGALS8, LIMA1, LIN9, LIPT2, LLPH,
LMLN, LMNB1, LONRF2, LPAR6, LRIF1, LRIG1, LRRC31, LRRC40, LRRC59, LRRC72, LRRC8B, LRRCC1, LRRN1, LSG1, LSM3, LSM5, LTB4R, LTN1, LTV1, LUC7L3, LYAR, LYN, LYRM2, MACO1, MAD2L1,
MAGEA10, MAGEA3, MAGEA4, MAGI3, MAGOHB, MANEA, MAOA, MAP2K4, MAP3K20, MAP3K4, MAP3K7, MAP4K4, MAPK10, MAPRE2, MARCKSL1, MARVELD2, MAST4, MASTL, MAT2A, MATR3, MAX, MBNL2, MBOAT2, MCCC1, MCCC2,
MCL1, MCM10, MCM3, MCM3AP, MCM4, MCM5, MCM6, MCM7, MCM8, MCM9, MCMBP, MCTP1, MCTS1, MEAF6, MED17, MED4, MED7, MELK, MEMO1, MESD, METAP1D, METAP2, METTL14, MFSD1, MFSD8,
MGA, MICOS10, MIPOL1, MKI67, MKKS, MLH1, MLPH, MMAB, MMACHC, MMP10, MMP12, MMP16, MMS22L, MNS1, MOCS2, MON2, MORF4L2, MPC2, MPDU1, MPG, MPHOSPH10, MPV17L, MRE11, MRFAP1, MRM2,
MRPL1, MRPL15, MRPL18, MRPL20, MRPL32, MRPL35, MRPL39, MRPL50, MRPS18C, MRS2, MRTO4, MSANTD2, MSH6, MSL3, MSRA, MSTO1, MTA2, MTARC1, MTCH2, MTERF1, MTERF2, MTF2, MTG1, MTHFD1, MTHFD2L,
MTR, MTREX, MYB, MYBL2, MYH10, MYNN, MYO5A, MYO5C, MYO6, MYRIP, MYSM1, N4BP2, NAA15, NAA16, NAA20, NAA35, NAALADL2, NAIP, NAP1L5, NAPEPLD, NASP, NAT10, NAV3, NBPF10, NBPF19,
NCAPD3, NCAPG, NCAPG2, NCAPH, NCBP1, NCOA5, NDC1, NDC80, NDUFAB1, NDUFAF4, NDUFAF6, NDUFS1, NDUFV3, NEIL3, NEK6, NEK8, NEMF, NEMP1, NETO1, NFXL1, NFYB, NHLRC1, NIFK, NIPAL1, NIPAL2,
NIPSNAP3A, NIT2, NKTR, NKX3-1, NLN, NME1, NME7, NMNAT3, NOL10, NOL11, NOL6, NOL8, NOL9, NOP14, NOP56, NOP58, NOTCH2NLC, NRAS, NRDC, NREP, NRG3, NRIP1, NRP1, NSF, NSUN2,
NT5C2, NT5C3A, NT5DC3, NTNG2, NUDC, NUDT15, NUDT9, NUFIP1, NUP107, NUP188, NUP35, NUP54, NUP88, NUP93, NUS1, NUSAP1, NVL, NWD1, NXF1, OCIAD1, OCLN, OGT, OIP5, OPRK1, OR10K1,
OR51E1, OR51E2, OR5AS1, ORC3, ORC4, ORC5, ORC6, OSBPL9, OTUD3, OTUD7B, P3H2, PA2G4, PABPC5, PABPN1, PAFAH1B1, PAICS, PALS2, PANK2, PANX1, PAPOLA, PARN, PARP2, PAXBP1, PBDC1, PBK,
PCDH11X, PCDH11Y, PCDHB5, PCGF3, PCLAF, PCMT1, PCNA, PCNX4, PCYOX1, PDCD2, PDCD4, PDCD5, PDCD6IP, PDCL3, PDE10A, PDE12, PDE3B, PDSS1, PEG3, PEX10, PEX3, PGBD2, PHACTR2, PHAX, PHF14,
PHF20L1, PHOSPHO2, PIGG, PIGM, PIGN, PIGW, PIK3R1, PIK3R3, PITRM1, PKIB, PKMYT1, PKN2, PKNOX1, PLA2G2A, PLCB4, PLCXD1, PLEKHB2, PLG, PLGRKT, PLK2, PLK4, PLPP5, PMEL, PMM2, PMS2,
PNN, PNO1, PNPT1, POLA1, POLA2, POLE3, POLR1B, POLR1F, POLR2B, POLR2D, POLR3B, POLR3F, PON2, PPA2, PPFIA2, PPIA, PPIL1, PPIL4, PPM1H, PPP1R10, PPP1R3E, PPP1R8, PPP1R9A, PPP2CA, PPP2R1B,
PPP2R2A, PPP4R1, PPP4R3A, PPP4R3B, PPP6R3, PRC1, PRIM2, PRKACB, PRKAR1B, PRKAR2A, PRKD1, PRMT3, PRMT5, PRMT6, PRP4K, PRPF19, PRPF3, PRPF38A, PRPF38B, PRPF39, PRPF40A, PRR22, PRRT1B, PSMA3, PSMA4,
PSMA5, PSMB1, PSMC2, PSMC3IP, PSMC5, PSMC6, PSMD1, PSMD11, PSMD12, PSMD14, PSMD6, PSME3, PSMG1, PSPC1, PTBP2, PTGES3, PTMA, PTPN21, PTPRK, PTPRR, PTRH2, PUM3, PURA, PUS7, PUS7L,
PWWP3A, PYDC1, PYROXD1, QTMAN, QTRT2, RAB11A, RAB18, RAB27B, RAB33B, RAB3GAP2, RAB6C, RAB8A, RACGAP1, RAD18, RAD51, RAD51AP1, RAD52, RAD54L, RALA, RALB, RAN, RANBP1, RANBP3L, RANBP6, RAPGEF6,
RARS1, RARS2, RASEF, RB1, RBBP6, RBBP7, RBBP8, RBL1, RBM12, RBM23, RBM25, RBM26, RBM28, RBM3, RBM39, RBM4, RBM4B, RBM5, RBM8A, RBMX, RBMXL1, RCBTB2, RCHY1, RCL1, RDH10,
RDH11, RECQL, RECQL4, REEP1, REEP5, RELCH, RELN, REPS1, REPS2, RER1, RERE, RFC2, RFC5, RFWD3, RGS2, RIMKLA, RIMS1, RIPK1, RIPOR2, RLN1, RLN2, RMDN1, RMI2, RNF115, RNF145,
RNF146, RNGTT, RNPC3, RPAP2, RPF1, RPF2, RPGRIP1L, RPL7L1, RPRD1A, RPS4Y1, RRAD, RRM1, RRM2, RRP15, RRP1B, RRP36, RRS1, RSPH1, RTCA, RTF1, RTKN2, RTN1, RWDD2A, SAFB2, SAMD13,
SAMD15, SASS6, SBDS, SCAF11, SCAF4, SCFD1, SCFD2, SDAD1, SEC11C, SEC23B, SEC23IP, SEC31A, SELENBP1, SELENOI, SEMA6A, SEPTIN11, SERAC1, SERBP1, SERINC1, SERPINA2, SESN1, SET, SETD7, SETDB2, SETMAR,
SF1, SF3A3, SF3B1, SF3B3, SFMBT1, SFPQ, SFXN2, SFXN5, SGO1, SGO2, SH3RF1, SHCBP1, SHLD3, SKA1, SKA3, SKIC3, SLBP, SLC12A2, SLC16A7, SLC19A1, SLC19A2, SLC22A10, SLC22A2, SLC22A3, SLC25A13,
SLC25A15, SLC25A16, SLC25A17, SLC25A2, SLC25A21, SLC25A44, SLC25A46, SLC30A10, SLC30A9, SLC35A5, SLC35E2B, SLC35E3, SLC35F5, SLC38A2, SLC41A2, SLF1, SLF2, SLITRK3, SLTM, SMAP1, SMARCA5, SMARCAD1, SMARCC1, SMARCE1, SMC1A,
SMC3, SMC4, SMC5, SMC6, SMCHD1, SMIM10L1, SMPD4, SMPDL3A, SMPDL3B, SNRK, SNRNP40, SNRNP48, SNRPB2, SNRPD2, SNRPD3, SNRPE, SOAT2, SON, SORBS2, SP8, SPA17, SPAG5, SPAST, SPC24, SPC25,
SPDL1, SPIN4, SPON2, SPTAN1, SPTLC3, SQLE, SRBD1, SREK1, SREK1IP1, SRFBP1, SRMS, SRP19, SRP54, SRP9, SRPK1, SRPRA, SRRM1, SRRT, SRSF1, SRSF10, SRSF11, SRSF2, SRSF3, SRSF5, SRSF6,
SRSF7, SRSF8, SS18, SSB, SSBP1, SSBP2, ST7L, STAMBP, STARD4, STARD7, STEAP1, STEAP2, STIL, STIP1, STK38, STMN1, STRBP, STS, STX19, STXBP3, STXBP4, STXBP5, SUB1, SUCLA2, SUCO,
SUMO2, SUPT16H, SUPT20H, SUPT6H, SUV39H1, SUV39H2, SUZ12, SV2C, SVIP, SYNCRIP, SYNJ1, SYNJ2BP, SYT4, TAB3, TACC3, TADA2A, TAF13, TAF15, TAF9, TAF9B, TARDBP, TARS3, TBC1D4, TBCE, TCERG1,
TCF19, TCP1, TCTN1, TDG, TDP1, TDP2, TELO2, TENM2, TET2, TEX261, TEX30, TFAM, TFDP1, TGM3, THEM4, THNSL1, THOC1, THRAP3, THRB, TIA1, TICRR, TIMCC, TIMELESS, TIMM17A, TIMM8B,
TINAGL1, TIPIN, TLL1, TM2D2, TM9SF2, TMCO1, TMEFF2, TMEM126B, TMEM138, TMEM167A, TMEM181, TMEM184A, TMEM192, TMEM237, TMEM248, TMEM38B, TMEM45B, TMEM62, TMEM70, TMPO, TMPRSS4, TMSB4X, TMTC4, TNFRSF14, TNRC6A,
TOE1, TOMM40, TOMM5, TONSL, TOP1, TOP2A, TOP2B, TOP3A, TOPBP1, TOX4, TP53RK, TPM1, TPM3, TPMT, TPP2, TPX2, TRA2A, TRA2B, TRAIP, TRAPPC6B, TRIM24, TRIM52, TRIP11, TRIP13, TRMT10C,
TRMT13, TRMT1L, TRMT6, TRMU, TRNT1, TRPM2, TSLIG3A, TSLIG3B, TSNAX, TSPY4, TSPYL1, TSPYL4, TSR1, TTC12, TTC14, TTC27, TTC4, TTC8, TTF2, TTK, TTPAL, TUBA1B, TUBA4A, TUBB, TUBB4B,
TUBG1, TUBGCP5, TULP4, TXLNA, TXNDC9, TXNIP, TYMS, TYW3, U2AF1, U2AF2, U2SURP, UBA3, UBA5, UBA6, UBAP2L, UBE2E3, UBE2G2, UBE2J1, UBE2K, UBE2N, UBE2T, UBE2V2, UBIAD1, UBP1, UBQLN1,
UBR7, UBTF, UBXN10, UBXN8, UCHL3, UEVLD, UFL1, UGT2B10, UGT2B15, UGT2B17, UGT2B28, UHRF1, UPF2, UPF3B, URB2, USP1, USP14, USP15, USP21, USP33, USP37, USP9Y, UTP11, UTP14A, UTP15,
UTP20, UTP25, UTP3, UTP4, UTP6, UTRN, UTY, VAPB, VBP1, VDAC3, VPS26C, VPS33A, VPS45, VPS4B, VPS53, VRK1, VTA1, VWF, WASHC4, WASHC5, WDCP, WDFY3, WDHD1, WDR12, WDR19,
WDR3, WDR33, WDR35, WDR43, WDR62, WDR73, WDR76, WDR77, WEE1, WLS, WTAP, XRCC2, XRCC4, XRCC5, YAE1, YBX1, YJEFN3, YTHDC1, YTHDC2, YTHDF2, YWHAB, YWHAG, YWHAQ, YY2, ZBED5,
ZBED8L, ZBTB24, ZBTB43, ZC3H13, ZC3H14, ZC3H15, ZC3H4, ZC3H7A, ZC3H8, ZDHHC11, ZDHHC6, ZFP30, ZFY, ZFYVE16, ZGRF1, ZIK1, ZKSCAN2, ZMPSTE24, ZMYM4, ZMYND11, ZNF100, ZNF107, ZNF117, ZNF124, ZNF136,
ZNF141, ZNF160, ZNF180, ZNF195, ZNF207, ZNF253, ZNF260, ZNF268, ZNF302, ZNF320, ZNF326, ZNF33A, ZNF347, ZNF367, ZNF37A, ZNF415, ZNF429, ZNF43, ZNF430, ZNF431, ZNF443, ZNF470, ZNF471, ZNF480, ZNF485,
ZNF491, ZNF493, ZNF512B, ZNF525, ZNF528, ZNF530, ZNF544, ZNF551, ZNF552, ZNF559, ZNF569, ZNF570, ZNF583, ZNF587B, ZNF605, ZNF606, ZNF616, ZNF618, ZNF625, ZNF638, ZNF649, ZNF66, ZNF682, ZNF701, ZNF708,
ZNF714, ZNF718, ZNF721, ZNF724, ZNF726, ZNF730, ZNF738, ZNF75A, ZNF76, ZNF761, ZNF765, ZNF776, ZNF778, ZNF782, ZNF793, ZNF813, ZNF814, ZNF827, ZNF829, ZNF83, ZNF84, ZNF844, ZNF845, ZNF888, ZNF93,
ZPLD1, ZSWIM5, ZW10, ZWILCH, ZWINT

Down-regulated or lower (1392):
PER1 UFM1 CCDC69 SLC2A4 ARID5A CRIP2 RPL35A GABARAPL1 FAM219B NPAS1 DNPH1 PRSS23 RASSF3 EIF2D AGXT RTN4RL1 DCHS1 LIFR BAMBI GDF11 PLD3 TAC4 LAMC1 CHST15 SMOX
PPP4R4 NECAB3 AQP3 BICD2 ABHD2 DENND2D SMIM10L2B TRIM2 EFNB1 PRSS12 TMEM42 FUOM CBLN2 ZNF385B RHOB CTC1 DNAJC4 CYB561 CDC42EP1 CES3 HSPB1 TOB2 C19orf25 HS6ST1 EPN2
LRRC75B TMCC1 KLRG2 BCAT1 PI4KA MGAT5 ATP2A3 PHF1 FIS1 ADAMTS1 PLEKHB1 RTN4RL2 TTC23 CD63 BTN3A2 PRRC2B KLF15 IFITM3 GOLT1A IRF1 IFI27L1 EIF4B VPS37D EIF4A2 TIGD5
CLSTN1 RNASEK MAN2B1 ECSIT MAPK12 CELSR1 ATP6V1F WDR83 TRAP1 PTK2B QPRT RPL37 GPD1L PODXL2 APLP1 GPC4 TBC1D1 LIMD2 ATP10A SRGAP2 NFKBIA SPTBN5 VASN ERO1B CHID1
RSAD1 TUBB3 SORBS3 NRXN2 RHOF PTGR1 OASL FBXO44 PPARA MEST CALCOCO1 ST3GAL1 GRB10 RAB3B TSHZ1 FURIN MID1IP1 PLOD3 C22orf39 FLOT1 NUDCD3 FMNL2 NUDT22 CECR2 F12
IQSEC1 LIMCH1 ARL4D MAP3K12 PISD ANKRD27 ZSWIM4 ANKRD29 ARPIN-AP3S2 MYCL SEZ6L2 ZXDC EPN3 PNPLA2 BTN3A1 GPR176 LIMK2 HOMER2 ANKS1A ADRB2 MAST3 CDH15 RPL7 QSOX1 ECE1
BDKRB2 RPS21 DUSP4 PLXNB3 LINGO1 CREB3L2 RPL34 ITGA2 TIMP2 FOXRED2 NME3 PTPN6 CDK18 ABCC4 SEMA3F RNF150 TSPO VANGL2 HPS4 C6orf89 SHROOM1 ABCC1 PROCR SPDEF KLF13
CXCL16 YPEL5 RPS12 DUSP9 SPATA13 CTSF GSDME MB ALDH1L2 TMEM132A KCTD17 GALC IL17RD LGALS1 CNTNAP4 PLSCR3 CDK14 TGFBR3 TTPA ASIC1 FAM110C TIPE1 RASL11A IQSEC3 ADAM23
DHRS3 SLPI STRN4 IRX4 C19orf53 EPG5 GNAL AHCY REEP2 RPL13A PYGB MAPK8IP2 SDCBP2 APBB1 STAT5A ZNF740 BACC1 DGKZ SACK1F SHMT2 ITGB4 CHCHD6 FGD1 FAM110A SUSD2
GXYLT2 MYC TTYH2 ATG16L2 FTL MAGEA1 MAGEF1 FLYWCH1 TLN1 MYORG KCNK1 INAVA TSC22D3 PMM1 TACC2 HECTD4 CTNND1 MLST8 SCRN1 CALCB GAA CTIF IRF7 PIR FUT1
RYK MPP3 CNOT12 LZTS3 PTGES2 COCH SUMF2 ARPC1A LAMA5 PKP2 BAZ2A BCAS4 DNAL4 FYN GLIS2 TMTC2 FSCN1 UQCR11 BET1L PRSS27 GRIN2C KDM6B CRELD2 AIF1L TMTC1
NES SARM1 SYT17 ASPHD1 PARP4 BBS2 MIF4GD AZGP1 NFASC GBA2 SYNPO LAMB3 FGFR2 DAB2IP PSD3 CTSC BTG2 THSD7B PIP5KL1 GSN H1-0 ZBTB22 ELF3 INF2 ARHGAP26
TRIM32 NECTIN1 ABHD8 RPS5 SSBP4 ACVR1B STX10 ASAP3 OTULINL COASY AKAP1 CDK6 MVB12A ABHD12 MMS19 HUWE1 PEX6 NLGN4X PYGL BDH2 MAP2K2 PDK2 CIAO2B SOCS4 SSH3
FLII RACK1 SDR39U1 RASD2 MLF1 R3HDM4 GGT7 MYADM SLC39A3 ARHGEF25 TBC1D2B TCF7L2 KCTD13 FBXL20 TP53I13 ADGRL2 TMEM120B POF1B SLC45A3 TMC4 SCARF2 BRD2 SEC14L3 LDHD RPL7A
STEAP3 CYP4F11 SOX9 BCORL1 SRCIN1 MKRN1 NLGN1 ADA ITM2C ZCCHC24 RRAS IFITM2 C1orf115 ANKRA2 UBXN6 H6PD ARF5 COX5B RGS14 EHF TRIM16 LAMC3 ALOX15 RTN2 IRF6
ABTB1 CAMLG HES7 STAP2 BIRC3 ARHGEF2 AFF3 EPHA1 COLGALT1 TFE3 NXPE3 LLGL1 MRPL41 DFFA CPNE2 MSI1 EIF4EBP1 SLC16A2 EGF ARHGEF40 CRACD PCOLCE HIBADH TM9SF4 LAMB1
RNASEH2A NMNAT2 CTSD UBE2H VWA2 CKMT1B EEF1D KLHL35 IQGAP2 HBP1 EGLN2 SURF4 TMEM9 CLDN4 DPP4 AHNAK2 SLC25A29 ALDOC AGAP3 COX6B1 ALG12 ENTPD2 PLXNB2 TMUB1 ZBTB47
IL32 HELZ2 TBC1D16 TSKU RPS9 INSR PLEKHF1 LPCAT4 MEF2D MSN CASKIN1 NPC2 P3H4 BCAR3 PROB1 FPGS GNAI2 GNL1 ST6GALNAC6 NOTCH3 ITGA5 IGSF3 WNT7B SP6 CANT1
TMSB10 CYB5R2 FAM117A TSPAN15 LRP10 NATD1 SECTM1 VGF NBR1 APP COL6A2 CAMK2D TSHZ2 EIF3G RPS23 NDUFAF3 CLDN3 RAB11FIP4 SMAD3 RAB3A S100P LCN2 SLC51A ATG101 DUSP2
PANK4 NOTCH1 RXRA TSPAN1 LDAF1 SMAGP KATNB1 ZMIZ1 CAMK2G DOCK1 NINJ1 SYTL1 ZC3H12C PCDH1 COL16A1 TMEM8B ORMDL3 PNPLA6 ERMP1 PPARGC1B TUBB6 BCL2L13 NLGN2 B4GALNT1 SLC38A1
KLHDC3 FAM50B IMPA2 YPEL2 ERBB2 BCL9L CARS1 EPHB4 RPL28 COL18A1 XYLT2 CRLF3 GADD45A SNAPC2 CA12 MELTF TNFAIP2 KCNK6 BCAM SREBF1 GSTA1 TRMT2A PARP14 SOX13 GCHFR
OCEL1 NPDC1 MEGF8 COQ8A UGT8 QARS1 IGFBP3 MYO18A DNASE2 CFAP92 ZER1 DGKD PACSIN2 PDZK1IP1 ARHGEF17 AURKAIP1 ENO2 OS9 CDIP1 CBX2 PTDSS2 ANKRD13D NUCB1 TMEM94 MED15
LDOC1 RPL15 PRSS58 YDJC FAM234B EIF3K HOXB7 LMNB2 PHGDH TSPAN4 MAPK13 LETMD1 SLC13A3 HAGHL SDC1 ELOVL7 IGBP1 EXT2 INPP5J CARMIL2 UBE2L6 ILK NKAIN3 ANKRD9 JADE2
BBLN QNG1 RNASEH1 EPHA3 TPM4 MGMT UQCRHL PDXDC1 SLC1A5 TNFSF15 TTC7B SPINT1 KCNMA1 BCL3 GGH SIDT2 PPP1R9B TWF2 RGL3 MTCL1 MARS1 RHOBTB1 C22orf23 ACOT2 ZNF208
MXRA8 MGLL ACO2 BACE2 ST3GAL4 NEURL1B STK32C PAGE1 ZNF496 SLC33A2 CEACAM19 CRACR2B PNMA3 SCAP IMPDH1 UBTD1 DGCR6L SYT7 TYRO3 BCR LARGE2 STK11 RNF215 EHBP1L1 EDN2
ZNF219 NFKB2 FBL ATP6V0E2 DCAF5 REPIN1 EPHB2 OPTN TRPV3 APH1A DIRAS1 CIB1 HES2 GSTK1 FZD2 EPHX1 CHST14 KLK4 CHRFAM7A DOK7 MAFG ETNK2 CCDC59 PRKCSH PXYLP1
PRUNE2 CHST12 POLR1D TPST2 KCNH3 DENND3 ST6GAL1 KDM3B MAPT RPL10A PSCA PDZRN3 GPR37 LYNX1 PNMA2 ITPRID2 ALDH2 AGRN HLA-E KCNAB2 BMF MKNK2 IST1 BAIAP3 KMT2A
CHLSN PNMA1 MTA1 MYO1E GPC3 FAM114A1 ITIH1 ARSA MLEC NECTIN4 EEIG1 SRRM3 TRMT112 VEGFB SHISA4 HERC1 TEF SYNE3 TXNRD1 PCED1A TLE3 TRPT1 DDR1 SH2B1 ZNF524
RPL21 NOP53 NT5C C2orf72 RBFOX2 NR2F1 WNT5A EML3 CDON RNF24 RFXANK MON1B RGS10 DDIT4L TRAK1 PLPP1 ATG9B RPS10 IGF2BP2 HLA-F SLC41A1 ADCK2 GPR153 CNNM4 LONP1
RXRB NGEF RPL30 EPAS1 MAP3K10 NCS1 RPS6KA2 CUEDC1 SLC67A1 RASSF4 SYNGR3 ATOSB TEAD3 POLL GDI1 NPM3 VPS51 FN1 GPC1 SARS1 SH3BP4 ANKDD1A CRTAP RAB20 ZG16B
SLC43A1 SHISA5 TEX19 CLSTN3 VOPP1 POLR3D SEPTIN5 DVL1 METTL27 BCKDK NFATC1 MPRIP ANG C17orf107 TMCC2 TNFRSF21 LY6E DEF6 TDRKH RPS19BP1 SBK1 AP1S1 NCEH1 IFIT2 H1-2
OTUB2 PANX2 TMEM184B AHCYL2 ELFN2 POLRMT LMBR1L ASS1 CCDC28B LMO4 KDELR3 ESRRA SLC27A1 VPS13D CORO2A SYNGR1 PDIA4 MAPK11 ACBD4 NKD1 COMTD1 TTC6 NHLRC4 IGFBP2 GSTT1
LAPTM4B MTSS2 ATP8B2 TRAPPC9 SFTPA2 IRF5 STON1 PPIC KDM4B SRGAP2C TMEM164 TNK2 JDP2 ID3 RHOV NNT MADD MANBA RAB11FIP1 KLC3 ARHGAP35 FLNA EOLA2 RPL37A TRANK1
TNFAIP1 CBL P4HA2 MAT1A RASSF2 GUCY1B1 ZNF676 NCOA3 PNKD MATN2 SBF1 TESK2 PPP1R26 TSPAN31 SMIM29 SEMA4C ARRDC2 YIF1A INPP5A PM20D1 GNB5 CRIM1 HLA-B MRAS LRRC73
BSPRY VCY1B DDTL ZNF395 COX6A1 NME2 SLC25A23 GLRX OAZ2 PLEKHA2 LARP6 TMEM125 RAB29 COL5A1 IGF2BP3 IER2 LIMK1 RNF44 ISYNA1 TUFM TMEM205 ROM1 TCEA3 DNAJC14 MED12L
PRTG PIGS TMEM52 TMEM63B TTBK2 MGAT4B GPR108 H2AC25 ZNF581 TMED9 RPS19 FKBP8 LITAF CNNM1 AP1M2 TRIM56 UBXN1 FXR1 PDLIM2 EPOR TVP23B PSME1 CNNM2 DALRD3 C1D
TEAD4 EPB41L2 KREMEN2 TSPAN7 RNF123 GHDC SH2B2 PHB2 ONECUT2 ALDH3B2 SHC1 TBL1X ANO6 NDUFB9 EPHB3 PLXND1 GAS2L1 DIDO1 UST KLF7 SEMA6B SPSB2 SLC16A3 PLEC SIX1
ITPK1 RAP1GAP2 SIRT3 RHBDF2 SMIM1 ACSS1 IFITM1 B4GALNT4 CGREF1 SH3BP5 ICOSLG B4GAT1 CABIN1 GNAI1 BPGM RAB25 ST8SIA4 MANF EMID1 KIAA1191 RTL10 FUCA2 PPP1R16A SMARCD3 TSPAN33
ANXA6 TP53I11 CYFIP1 BICDL2 DHPS TRABD QPCTL PLEKHA6 EEF1A1 CCNB1IP1 PPP1R3B GRHL2 MYRF VSIG10L AARS1 ASB13 KCNQ1 RPS15 RELL2 SCO2 GTPBP1 ZNF598 RIMS3 NSMF TMEM229B
NISCH NUDT8 BAHD1 CHPT1 NIPSNAP1 ZFTRAF1 RSL24D1 PTRH1 THRA SHKBP1 DGKA UBA7 LTBP1 KIF13B GNPTAB SIPA1 PEX16 SERINC5 DRAM1 EIF3L SH3GLB2 ZDHHC8 RPS29 CDR2L NDRG1
TPPP NQO1 STARD10 SRSF4 ESYT3 ZYX LOXL2 MACROD1 NELFB TMC6 CARNS1 CCDC88C RPSA AGFG2 ZBTB12 CHST3 SCD5 RAB31 SLC25A5 C14orf132 ADAMTS7 ALDH1L1 ING4 GRAMD1A BTBD2
UNC45A TMPRSS13 PCK2 CUL7 MCRIP1 CDYL2 TMEM54 PRPH2 CRB3 PML EDA ST14 PLCH1 ARPC1B LRG1 C1orf226 PLA2G7 SIX4 MMP15 TMBIM1 STAT3 FOXO4 CARD10 TBKBP1 EPPK1
NR1H2 PGF TMEM259 B4GALT4 PTGFR MDK SDC4 BOK ST6GALNAC4 ANKH MBOAT1 PYCR1 EML2 SHF RAP1GAP PRSS8 NALF2 ITPRIP ATP5MC2 ABCA2 ABCB6 VKORC1 PPM1J ZNF444 TENT5C
MIURF HYOU1 OLFM2 TAF4B SLC41A3 PFKM HTRA1 NSG1 TRAF4 VASH1 EGFR ANTKMT EPB41L1 ADGRB2 PDIA5 ARRB1 C1QL4 TMT1A ARK2C LTBP4 RPL8 MESP2 SND1 SCRN2 SLC7A8
CDPF1 RCN3 APMAP ACADVL HLA-DQB2 TCEA2 EMP2 ARHGEF28 RAB6B TMEM59L PLCD3 FZD7 SCPEP1 SNX33 ISCU POMGNT1 BABAM1 UBL4A PPM1M COL6A1 GKN1 PDE4A ADAM11 TMEM219 EPHA2
DOCK6 IGSF9B HDAC5 TJP3 GGA1 OBSCN AHCYL1 PLD2 HLA-A PLEKHJ1 EIF3D GPRIN2 ISOC2 ACSM3 FZD4 CT45A1 COL26A1 ATP2C2 RELB CNTN5 PIM3 VIM EEF1G MOCS1 TRAF7
ZKSCAN1 EFNA5 VWDE CBX7 GPT2 SELENOM PSENEN CSTPP1 GTPBP3 ZNFX1 YIPF2 FRY ERCC2 KLF16 EIF3F RFLNB RPS27A CKMT1A LSM7 LIF GALNT11 RPIA SEMA4B ITPR3 HPN
GADD45B CASTOR1 ARHGEF26 ACVR2B ELL3 OAF BCL6 WNK2 PFKP MMP24OS ARHGAP45 RPS3 EFNB3 RAPGEF3 MT2A HSPG2 ZP3 DCXR PRKCD RNF208 OGDHL UBE2O AGBL5 SUN2 SEC14L2
FDXR NDUFA11 ESPN FGF21 CD82 GNB4 WIPI1 TNS2 HSD11B2 CMIP OAT KYAT1 PORCN B2M ENTREP3 RPS20 PLIN3 SGSM2 KIAA1549 RAB24 TNIP1 NEIL2 ZC3H12A FLNB APOL3
SH3PXD2A PLXNA1 IFI6 TRIP10 HSD17B4 PLPP2 CPNE1 KRABD3 EXOC4 JCAD LGALS3BP CRYBG1 FBLN2 NOVA1 PDK3 RNF157 SORD BLVRB PLEKHG2 TSPAN14 NAT9 ST6GALNAC1 DTX4 CLIP2 MFGE8
CCDC85B ZSCAN18 PRKD2 IGSF8 HMGN4 SLC39A7 C14orf93 CRYL1 NFATC4 HMG20B SHANK3 RARA EPHX2 PTPRU HLA-C PDLIM1 MYH9 KREMEN1 NPC1 TMEM129 DLL3 CSNK1E DCTN1 RPS4X NCKAP5L
EPS8L2 TMEM141 LRFN1 PACSIN1 NDUFV1 NR4A1 SERPINH1 HPCAL4 CLDN7 CTDSP2 TRERF1 SLC7A1 ANKRD13B PLEKHH3 NOL4L RBPMS2 SEMA3C XPC COL1A1 SHROOM3 TRIM14 ERBB3 DOC2A ATG9A RHOA
GPRC5B CCDC169-SOHLH2 SPTB SLC12A7 RALGDS YPEL1 DNMT3A ELMO3 TMEM268 MRPL10 TOM1L2 SLC7A5 PLIN4 MYLIP ADCY7 RPS13 CACNA1H JOSD2 RUSF1 EXTL3 FXR2 LIN7A ZNF217 EHD3 MICAL1
TRPV6 NUMBL GRN CERCAM PPFIA3 HCFC1R1 MPST RABAC1 GRK2 CAPN5 TNFRSF8 RPS7 SLC3A2 TCAF1 MAPKAPK3 ITGA3 KLC4 TMPRSS2 HID1 AHNAK VCX PAM16 GUCD1 RNASEH2C GPX4
PRSS16 HOXC12 CACNB3 VAT1 CHST11 APOL6 CHMP5 RTN4R TMEM161A SEMA3G RPL27A BNIP2 BHLHA15 ABCG1 TSPOAP1 MTURN NDUFB7 LTBP3 RARG SNTA1 GATA2 FKBP1A RPL18 ADD3 TBC1D24
SPECC1L ADM2 INHBB BANF1 CDIPT PEG10 MXRA7 PITPNM1 GPR107 ACSF2 ZNF467 HDAC11 CNN2 SLC44A4 CDK2AP2 GPNMB GDPD1

Set: GSE125014 6 V 4 ENZALUTAMIDE HUMAN
Study: GSE125014
